Gene set: CPC006 HT29 6H-BRD-K56343971-10.0
Species: Homo sapiens
Database: Enrichr library LINCS L1000 Chem Pert
Set type: genes differentially expressed after treatment with a drug or compound
Resource: https://clue.io/

Up-regulated or higher (85):
GRID2, EP300, FRY, PTGDR, SNCA, PTK2B, CD81, OPTN, CYP2W1, RIMS2, MAIP1, CDHR1, CHKB, JUN, CCHCR1, FDPS, CYP1A2, CCNA2, ADCY9, PLXDC1, EDA, ASRGL1, SLC30A10, CALCRL, SLC38A7,
LINC03124, EBP, SPINK2, SRC, CASKIN2, DYNC2LI1, BTBD2, TBXA2R, NPHP4, AMOT, MBNL2, ADCY2, TMCO1, ADH5, SOD2, ARHGAP12, ADSL, ERG28, DRD1, CCL25, APOOL, PLXNA1, PMS2P1, CREBBP, FAM163A,
ULK2, GNAI3, ANKRD12, AFM, SLC22A1, HRH3, DTL, MPC2, DCAF11, ADAP1, CLN3, CLEC4A, C5, WIPI1, CBLL1, GNAO1, BBIP1, BIN3, DHRS12, NR1H2, C2CD5, FBRS, DIAPH1, DNAJC6, ICAM3,
PODXL, HCCS, DDX52, TRIM13, FZD9, DYNC1LI2, CRYZ, DPM3, BRCA2, HK1

Down-regulated or lower (124):
AIP EP400 GRM2 KCND3 NPAT FOXO1 LPGAT1 EDA ANXA11 FOXA2 MACF1 GABRE GGA2 EED LINC01565 HLA-DRA SERPINA6 NAXD AKR1B1 XPO7 PRPF18 CHMP1B JPT2 GNA11 PEG3
AGFG1 IKBKB PGGT1B FXYD7 TNIP1 CCN2 DOC2B PIGH IPO9 ARHGAP35 DPP6 AURKA DNASE1L1 HS6ST1 GABRQ HAVCR1 DDIT4 GART AHNAK CDC42EP2 CSRP2 DTNA FAM13A DYNC1I1 HDAC6
NPR2 APEH MRPL19 SH3BP5 BBIP1 EIF4E2 CCL5 HNRNPAB ANKEF1 AGFG2 OR7A5 BAHCC1 RGS10 LAMA3 INHBE NOS3 HGFAC ATG12 ANKRA2 GARS1 BATF TUBB6 EHMT1 ALX3 ATP2C1
ARHGAP25 COBLL1 EIF2B3 AQP1 CLPTM1 SMNDC1 FKBP4 FUBP3 BZW1 FOLR1 CNPY2 TRMT13 COLGALT2 PPP1CA FAM153A CA4 DSG2 GMCL1 H3C12 GBP1 NIPSNAP1 CTTN URI1 LHCGR ARSJ
CDC40 CARMIL1 ARHGAP33 KLHL21 NABP2 DRC4 CLTB ASGR1 ABLIM1 NCK2 CCR9 MSH6 EN1 CHMP6 ABHD2 FTCD BCLAF1 IL16 BHLHE40 ADRA1A ARSD NIPSNAP2 AMACR DHRS9
